Gene set: LJP006 HT29 24H-dasatinib-1.11
Species: Homo sapiens
Database: Enrichr library LINCS L1000 Chem Pert
Set type: genes differentially expressed after treatment with a drug or compound
Resource: https://clue.io/

Up-regulated or higher (56):
- TPM1 (tropomyosin 1)
- PDLIM1 (PDZ and LIM domain 1)
- LASP1 (LIM and SH3 protein 1)
- TNFSF10 (TNF superfamily member 10)
- VAMP8 (vesicle associated membrane protein 8)
- CD24 (CD24 molecule)
- IGBP1 (immunoglobulin binding protein 1)
- N4BP2L1 (NEDD4 binding protein 2 like 1)
- GRAMD2B (GRAM domain containing 2B)
- RNF128 (ring finger protein 128)
- PNMA2 (PNMA family member 2)
- GPX2 (glutathione peroxidase 2)
- LEPR (leptin receptor)
- MVP (major vault protein)
- CYP4B1 (cytochrome P450 family 4 subfamily B member 1)
- SEL1L3 (SEL1L family member 3)
- PRKCZ (protein kinase C zeta)
- WDTC1 (WD and tetratricopeptide repeats 1)
- EPS8L2 (EPS8 signaling adaptor L2)
- ATP9A (ATPase phospholipid transporting 9A)
- GSN (gelsolin)
- MGLL (monoglyceride lipase)
- OBSL1 (obscurin like cytoskeletal adaptor 1)
- WIPI1 (WD repeat domain, phosphoinositide interacting 1)
- TNS3 (tensin 3)
- RHOB (ras homolog family member B)
- TSC22D3 (TSC22 domain family member 3)
- S100A11 (S100 calcium binding protein A11)
- FAM13A (family with sequence similarity 13 member A)
- C1RL (complement C1r subcomponent like)
- ERBB2 (erb-b2 receptor tyrosine kinase 2)
- MAF (MAF bZIP transcription factor)
- RPS4Y1 (ribosomal protein S4 Y-linked 1)
- BSG (basigin (Ok blood group))
- PLS3 (plastin 3)
- ADAM10 (ADAM metallopeptidase domain 10)
- DYNLRB1 (dynein light chain roadblock-type 1)
- UCP2 (uncoupling protein 2)
- VAT1 (vesicle amine transport 1)
- KRT18 (keratin 18)
- AKR1C2 (aldo-keto reductase family 1 member C2)
- BNIP3L (BCL2 interacting protein 3 like)
- MXI1 (MAX interactor 1, dimerization protein)
- ABCC3 (ATP binding cassette subfamily C member 3)
- GPX3 (glutathione peroxidase 3)
- SOX4 (SRY-box transcription factor 4)
- AKR1C1 (aldo-keto reductase family 1 member C1)
- FABP4 (fatty acid binding protein 4)
- ERBB3 (erb-b2 receptor tyrosine kinase 3)
- ALDH1A1 (aldehyde dehydrogenase 1 family member A1)
- ANK3 (ankyrin 3)
- FOXO4 (forkhead box O4)
- BASP1 (brain abundant membrane attached signal protein 1)
- SPINT1 (serine peptidase inhibitor, Kunitz type 1)
- TPP1 (tripeptidyl peptidase 1)
- RPS11 (ribosomal protein S11)

Down-regulated or lower (49):
- ACP3 (acid phosphatase 3)
- AEBP1 (AE binding protein 1)
- BAG2 (BAG cochaperone 2)
- CCNE2 (cyclin E2)
- CDC25A (cell division cycle 25A)
- CDC6 (cell division cycle 6)
- CENPU (centromere protein U)
- COL10A1 (collagen type X alpha 1 chain)
- COL1A1 (collagen type I alpha 1 chain)
- COL5A2 (collagen type V alpha 2 chain)
- COL6A2 (collagen type VI alpha 2 chain)
- CPE (carboxypeptidase E)
- CTNNAL1 (catenin alpha like 1)
- DTL (denticleless E3 ubiquitin protein ligase adapter)
- EDNRA (endothelin receptor type A)
- EGR3 (early growth response 3)
- EIF5A (eukaryotic translation initiation factor 5A)
- FKBP11 (FKBP prolyl isomerase 11)
- FKBP5 (FKBP prolyl isomerase 5)
- FOSL1 (FOS like 1, AP-1 transcription factor subunit)
- GLIPR1 (GLI pathogenesis related 1)
- GREB1 (growth regulating estrogen receptor binding 1)
- GTPBP8 (GTP binding protein 8)
- HIGD1A (HIG1 hypoxia inducible domain family member 1A)
- HMGB2 (high mobility group box 2)
- IGHM (immunoglobulin heavy constant mu)
- IL13RA2 (interleukin 13 receptor subunit alpha 2)
- KRT15 (keratin 15)
- MAD2L1 (mitotic arrest deficient 2 like 1)
- MAN1A1 (mannosidase alpha class 1A member 1)
- MCM10 (minichromosome maintenance 10 replication initiation factor)
- MDK (midkine)
- MELK (maternal embryonic leucine zipper kinase)
- MMP12 (matrix metallopeptidase 12)
- MMP9 (matrix metallopeptidase 9)
- NIBAN1 (niban apoptosis regulator 1)
- ODC1 (ornithine decarboxylase 1)
- PARP2 (poly(ADP-ribose) polymerase 2)
- PBK (PDZ binding kinase)
- POLE2 (DNA polymerase epsilon 2, accessory subunit)
- RRM2 (ribonucleotide reductase regulatory subunit M2)
- SFRP1 (secreted frizzled related protein 1)
- SFRP4 (secreted frizzled related protein 4)
- SHCBP1 (SHC binding and spindle associated 1)
- SPON2 (spondin 2)
- TFF1 (trefoil factor 1)
- TFPI2 (tissue factor pathway inhibitor 2)
- TMEM158 (transmembrane protein 158)
- WASHC4 (WASH complex subunit 4)
